Organism: Homo sapiens
Source: Enrichr library RNAseq Automatic GEO Signatures Human
Set type: genes differentially expressed between conditions of a GEO RNA-seq study

Up-regulated or higher (249):
AARS1, ABHD12B, ABI3BP, ADCY10P1, ADGRB3, ADK, AHRR, AK9, AMOT, ANAPC13, ANKRD11, ANXA3, AP000304.12, ARHGAP9, ASB1, ATG7, ATOSA, ATP13A3, BBS2, C13orf42, C2CD2L, CALB1, CAP1, CASP4, CBLB,
CCDC50, CCDC90B, CCN2, CCNB1IP1, CCNL1, CD33, CD47, CDCP1, CDH24, CDK10, CDYL2, CFAP251, CFAP45, CFDP1, CHMP1B, CHMP5, CHRM3, CLDND1, CLIC4, COPG1, COX4I1, CSGALNACT2, CTD-2311M21.2, CYLD, DAB2,
DALRD3, DBN1, DGKA, DHPS, DNAJC13, DOCK10, DUXAP8, DUXAP9, DYNC1LI2, E2F7, EIF2A, EIF2AK4, EIF4A2, ELK3, ELL2, ENPP4, EPG5, ERRFI1, ETS1, ETV5, FAM131A, FAM231D, FAM24B, FBLIM1, FBXO33,
FBXO36, FCHSD1, FERMT2, FEZF1, FIG4, FILIP1L, FOXA1, FRMD6, FXR1, FYTTD1, GAB2, GABARAPL2, GABRA3, GALC, GBE1, GLRX, GPBP1L1, GPR158, GSE1, GTPBP2, HDAC9, HERPUD1, HPS3, HSDL1, HSF4,
IGF2BP2, IL33R, IMPACT, INSIG2, INSYN2B, IST1, KBTBD8, KHDRBS3, KLHL24, KLHL36, LA16C-60H5.7, LIMCH1, LIPH, LMO4, LPIN2, LRP1, MAFF, MAGEA6, MAN2B1, MAP1LC3B, MAP4K5, MBTPS1, MCTP2, MEAF6, MEAK7,
MECOM, METTL3, MEX3C, MFSD2B, MGLL, MMUT, MT2A, MXI1, MYNN, MYO1D, NAMPT, NAMPTP1, NBEAP3, NCBP2, NDRG1, NDUFB5, NEGR1, NHSL3, NIPAL3, NMD3, NOB1, NOTCH4, NR2F2, PACRGL, PAPSS2,
PAQR8, PARP2, PARP8, PCMTD1, PDCD4, PFN2, PIEZO1, PIK3CA, PIK3CG, PIM1, PLCXD2, PNN, PON3, PPP2R2D, PRDM9, PRMT5, PROS1, PRXL2A, PSME3IP1, PXDC1, REXO2, RGL2, RGS10, RGS4, RIOK3,
RNF13, RNF166, ROBO2, RP11-504P24.3, RP11-564P9.1, RPL35A, RSPRY1, RXRB, SATB1, SCFD1, SEL1L3, SERPINI1, SH3BP5L, SLC33A1, SLC44A5, SLC7A11, SLFN5, SLITRK1, SORBS1, SPANXB1, SPATA6, SPG7, SRSF5, SSR3, ST3GAL3,
ST3GAL6, STPG1, STX7, SVIP, SYTL3, TAF7, TBC1D23, TENM1, TFG, TIE1, TK2, TM4SF1, TMEM107, TMEM231, TMEM44, TMEM71, TNC, TNFRSF10D, TNK2, TOM1L1, TPM4, TPTEP1, TRAPPC6B, TRIB3, TRIM5,
TRIM6, TTLL5, TUBA1A, VENTXP2, VEPH1, VGLL3, VPS9D1, WDR1, WDR53, WHR1, WLS, YAP1, ZBTB38, ZDHHC21, ZDHHC7, ZEB1, ZFAND1, ZNF23, ZNF276, ZNF516, ZNF7, ZNF716, ZNF721, ZSCAN30

Down-regulated or lower (250):
ABCA1, AC009336.19, ACACB, ACSS1, ACSS3, ADGRF1, ADORA1, AFAP1L2, AGR2, AHCY, AIFM1, ALMS1, ALPK2, ALPP, AMER1, ANGPTL2, ANK1, ANKRD10, ANXA8, ANXA8L1, APOL1, ASB2, ASTN1, ATF7IP2, ATP11A,
ATP6AP1, AVPI1, BEND3, BEX5, BMPER, BOLA3, C19orf47, CA8, CABLES2, CAMSAP3, CASK, CCDC142, CCDC8, CCL2, CCT7, CD40, CD99L2, CDC25B, CDCA7, CEACAM1, CELSR2, CEMIP, CENPO, CERS4, CHI3L2,
CHMP6, CHRNA1, CLCN4, CNNM4, COL4A5, COL5A1, COL6A2, COL6A3, COX7B2, CRACDL, CRISPLD1, CSF1, CSF2RA, CTHRC1, CTSH, CXCL10, CXCL5, CXCR4, DEPP1, DNLZ, DOCK2, DOK3, DRP2, EBF3, EBP,
EFEMP1, ELFN2, EPHB3, ERCC6L, EVA1A, EXOC7, FBXO17, FGD1, FLG, FLI1, FLNA, FLVCR2, FTSJ1, FUNDC1, G6PC3, GAA, GALNT2, GBGT1, GEMIN6, GFRA1, GINS4, GLI2, GNL3L, GPRC5C, GRM5,
GSTM1, GTF3C1, GYG2, GYPC, HDAC11, HGH1, HLA-DQB1, HMGB3, HS6ST1, HSPA1A, HTRA3, IDO1, IER5L, IFIT1, IGF2, IGFBP4, IL23A, INAVA, INHBA, INHBB, IRAK1, ISOC2, JPH2, KANK1, KAZN,
KCNE1, KCNJ15, KCNK12, KCNN3, KHK, KLHL15, KLHL22, KRT17, KRT8, L1CAM, LAS1L, LBH, LCLAT1, LCN2, LIPE, LRP3, LRPPRC, LRRC61, LTBP3, MAGEA11, MAGEB2, MAGEC1, MAGEC2, MAGT1, MAMLD1,
MAN1C1, MAP3K14, MBTPS2, MECP2, MED12, MED14, MEMO1, MOB1A, MSH2, MSH6, MTCL1, MTRR, MUC4, MVB12B, MX2, NDUFS6, NGFR, NONO, NPTXR, NRG1, NTNG2, NUP62CL, OAS1, OLFML2A, P3H3,
PAFAH1B3, PCBP3, PDE7B, PDHA1, PDPN, PDZD11, PFDN1, PKDCC, PLK2, POLA1, POU3F2, PQBP1, PREB, PTGES, PTPRJ, RAB3IL1, RGN, RHOBTB2, ROR1, RTKN, RTL8C, RTN4RL1, S100A4, SCUBE3, SDC1,
SELENOI, SH2D1B, SHROOM2, SIX2, SLC12A7, SLC14A1, SLC16A2, SLC25A10, SLC26A2, SLC2A8, SLC30A6, SLC9A6, SNTA1, SNX12, SOST, SPTAN1, SPTBN1, SUSD5, TAGLN2, TENM3, TEX261, TGFBR1, THBS2, THSD7B, TIMCC,
TINAGL1, TMEM164, TNRC6C, TNS4, TOMM40, TP53I11, TSEN34, TSPOAP1, TSPYL5, TTYH2, UBD, UBE2A, UBXN2A, VANGL1, VPS35L, WDR62, WT1, XK, ZBED10P, ZNF488, ZNF518B, ZNF618, ZNF660, ZNF662, ZP4

Gene set: Mesenchymal Stromal Engulfment Advantage GSE131011 1
Study: GSE131011
